Screen: Increased drug resistance in A-549, Mitomycin C 3.0 µM
Species: Homo sapiens
Database: BioGRID ORCS
Description: KO of the hit gene results in increased resistance to MMC
Cells: A-549 (Lung Cancer Cell Line)
Setup: Drug Exposure, 10 Days, Mitomycin C 3.0 µM
Phenotype: response to chemicals
Library: GECKO (CRISPRn, knockout, Cas9)
Format: Pool, positive selection
Genes scored: 238
Analysis: RIGER
Study: Tian M (2023), PMID 36584827

Hits (238):
ANKRD6, LGALS12, TRMT6, GNE, HSD3B7, DDIAS, ESR2, SFI1, PDE1A, MPND, CENPM, BANP, PTPRE, MED24, TEKT2, RTN3, KNG1, PLP1, MSS51, ARHGAP17, SEMA6D, SLC50A1, BIRC5, HYAL3, KCNK10,
SEC31A, NYAP1, ATP6V0A1, TBC1D25, VRK3, TRDN, PTPRF, MRPL28, PEMT, LAMA3, ZNF395, OXR1, NTM, CLEC3A, CAPRIN1, FLII, RASGRP4, MAP7D1, MSH5, MCM7, SEC24B, DNAJA4, PPP6R3, PRKCQ, RFXANK,
SPECC1L, MKS1, ASB4, LRRC20, B4GALNT2, GPR137, VAMP1, ABCB9, IFT88, NR3C2, RAP1GDS1, TRAPPC2L, UGT1A9, GPC3, KIAA1328, ALDH3A1, MFAP3L, TGIF1, MIER1, PTPA, C1orf94, IL18BP, USP9X, CFAP100, ITGA7,
TTC39A, GCOM1, GRIN1, TGM4, PPP2CB, GSG1, PRSS35, SLC4A10, ETNPPL, ST3GAL3, EML1, KLF5, ERBIN, QRICH1, IFNLR1, HDAC10, ASIC4, LRRC8E, ZNF641, SCGB1A1, STEAP3, IMPG1, GRAMD1A, ABCG1, CREB3L2,
PML, PKP4, OCIAD1, CDC25A, COL25A1, CMPK2, COG2, CREM, SNAP25, CMTM1, LRRC15, SPRY2, PEBP1, HAO2, HDAC8, SCARA3, DUSP10, RALGAPA1, STYX, GPRASP2, CCR3, WDR7, KANSL1, THEM6, AOPEP,
CACNA1C, NEK4, ANTXR1, IRAK1, AQP1, CACNB2, WASF1, ZNF764, OPRM1, ANAPC11, PKIB, TPO, CD300LG, ARHGEF15, NTHL1, CCPG1, NIPAL4, POGZ, ZPLD1, ANKRD50, PTPRU, LRRFIP2, FBXO30, CLCA2, CA13,
SCEL, CAMK2A, LARP4, MOB4, RAB34, IL22RA2, PRAP1, TBX1, STAU1, ZNF772, USP5, GBP4, EWSR1, COG5, ATP8B3, PLAT, TUBGCP2, AMHR2, PNPLA7, LRPPRC, EYA1, SAMD10, MAPK8, ECE1, CLIC5,
CCNA1, GRIA1, SH3PXD2B, DDX3Y, CSNK1D, TMED7, SLC18A1, DHODH, TRAF2, ATP1A3, NDUFV1, MRPL11, RHBDF2, ZNF669, BIRC2, SWT1, ITPR1, MIGA1, ALKBH1, NCMAP, PAK3, KAT5, HCN4, CD46, ZNF239,
ASXL3, NKRF, VEGFA, PCDHA10, GLTPD2, MMP3, HGF, THG1L, RARG, SLC5A6, EPG5, CTF1, CBX5, GOPC, IFIT3, CSDE1, ZCCHC24, ABLIM2, BTN3A1, NEDD1, PRMT1, TUBGCP5, KRTAP19-1, OR4C16, OR51G2,
CENPK, TGM3, RNF224, FBXW10B, OR51T1, NPEPL1, HSP90AB1, LMOD2, PDE7A, HDAC5, GSTM1, FGFR1OP2, KHSRP
